Organism: Mus musculus
Source: Enrichr library SysMyo Muscle Gene Sets
Set type: genes differentially expressed in disease samples or models against controls
Resource: http://sys-myo.rhcloud.com/

Up-regulated or higher (25):
Dbp Usp2 Vegfb Sgca Ighm Rsrp1 Pik3ip1 Tcta Mast2 Myh6 Myom2 Hspb7 Asb5 Sgcg Ndrg4 Acta1 Sbk1 Eif4ebp1 Serpinb6b Got1 Ptgds Tmtc1 Gpsm1 Art3 Pdk2

Gene set: MGS911 Murine age72wk heart apoE deficient ranolazine treated 2mo v untreated GSE25767
Study: GSE25767
